Organism: Homo sapiens
Source: Harmonizome dataset LINCS L1000 CMAP CRISPR Knockout Consensus Signatures
Set type: gene perturbation
Association: gene-gene associations by differential expression of gene A following perturbation of gene B
Measurement: gene expression by L1000 assay

Increased expression (249):
S100A8, CLU, MAP7, CD9, PPP1R3C, TNNT1, MN1, RTN2, CHI3L1, S100A9, DNAJA3, ADI1, GJA1, DLK1, SLC14A1, MNAT1, KAZN, SLPI, HBD, ANXA3, LPAR1, SMYD3, SOX9, TIMP3, REEP1,
LTF, LOX, FOLR1, NXN, RPA3, FKBP14, LDOC1, SIX1, AUTS2, CYBRD1, PCP4, SSBP2, FBN2, CEACAM8, S100A4, TSPAN12, TPSAB1, CLGN, SUPV3L1, SMAD6, PEG10, DEFA4, BCAT2, ID1, TRAPPC3,
GPSM2, RXRA, ITGAE, SCRG1, PPP3CB, GSTM3, RNF167, ID4, GUCY1B1, CDH11, COL4A5, CREB1, ANGPT1, RAB8A, PTK2B, ARMCX2, HOXB2, ENC1, TPM4, BPI, HTRA1, ZBED2, WASF1, DLEU1, VTCN1,
LYPD1, RBX1, NREP, NPY, SH3BGR, AGAP1, CHKB, ITGB3BP, TIMM22, SLC38A1, CITED2, PENK, ADGRA3, ST6GALNAC5, FAM107A, PPL, ZNF43, TEAD1, MEIS1, MS4A3, VBP1, PHACTR2, ZNF586, COL9A2, RAB13,
PDGFC, ELN, CRABP2, DLG1, ST18, VCAM1, BBOX1, LRRC17, BCL7B, AMOTL2, PERP, FLRT3, PSRC1, ELANE, KCNMA1, TEX30, ZIC1, ARHGAP29, FCER1A, PHTF2, GNG10, TMEM50B, ANXA6, MB, USP46,
CA11, TMEM267, ALOX5, PTPN13, FERMT2, YME1L1, PKP4, TMEM126B, ZSCAN18, COL11A1, HDDC2, TGFB3, CAMP, GPM6A, TMEM47, PAX6, CETN2, NUPR1, TRMT61B, RALGDS, TRIM13, BNIP3, ERBB4, PDLIM3, SERPINB8,
KCNE4, TIPRL, CLDN3, KLK5, SLC15A2, SCN3A, TCEAL1, ADAMTS1, EMX2, SCARA3, TBC1D9, COL4A6, EMC6, PEX3, ATP7A, CTNND1, CDR2L, GTF2IRD1, EREG, P3H2, KDM5D, PCOLCE2, CKM, COMMD8, CELSR1,
RDX, CXCL13, CASD1, FHL1, BCL11A, EXPH5, UQCRFS1, EMP3, PAK1IP1, ADD3, IFNAR1, SCGB2A1, ADARB1, ZNF415, CLIC3, CPB1, SERPINI1, NNMT, CCNG2, RAPSN, COMMD3, SPTSSA, FASTKD3, NECTIN3, HOPX,
GLUL, MAD2L1, PRPF4, GLO1, SCGB1D2, COPS4, HCFC1R1, NUP54, RCN2, CGRRF1, EIF1AY, FOLR3, HMGN3, NPR3, NDRG3, CCNE1, TPD52L1, ALDH3A2, PRG2, MIOS, PPFIA4, COBLL1, FAM110B, SIRT3, RNF146,
COLEC12, AP3S1, VEZF1, TRMT11, SIX2, TTN, ZNF329, SH3YL1, POP4, GPX3, PTK7, HDAC2, POLB, LIMA1, CYB5A, ACTC1, RIT1, CFB, GALNT1, RNASE1, AIMP1, CD320, STC2, H1-0

Decreased expression (249):
SFRP1, ALDH1A1, AKR1B10, TFF1, TSPAN8, SPINK1, TUBB2A, CHP1, LYN, TFF3, TCN1, CEACAM5, COL15A1, RNF128, MX2, AKAP12, HSPA1A, PCSK5, SERPINA1, MX1, FGB, CXCL8, LRRFIP1, S100A10, HOXC6,
EGR2, LGALS4, ISG15, MAFB, IKBKE, MYH11, IRS2, GPX2, SPON2, XIC, ADH1B, IFI27, KLF6, SERPINB9, A2M, FA2H, ARL14, ANO1, ASPN, DAXX, MBOAT7, LCK, POU2AF1, SLC4A4, MARCKS,
CD93, FCGBP, AGR2, MOXD1, NFKBIE, ELOVL2, TM4SF4, RAMP1, MAGEA3, ANXA1, ABCA8, IKZF1, BIRC3, CD27, GALNT12, INSR, HEPH, GCNT3, ETFB, ZNF281, HLA-DRB1, CEACAM7, UGT2B15, PDZK1IP1, MTUS1,
ERAP2, EPB41L3, LGALS13, CDH1, FOXO1, HOXB7, IL32, MAGEA12, LY6D, LEF1, GOLGA8A, ATP1B3, SFRP4, IFI16, FYB1, MLXIP, NELL2, ISG20, CTSE, ADH1C, DDR2, EGR3, LSM5, ALB, HSPA6,
TCIM, TRPM4, CRK, HERC6, MGP, TNFAIP3, ACAA1, MUC5B, NT5E, ADGRE5, FABP1, DMD, HSPH1, TRIM22, PABPC3, CDKN1A, CCN2, SRPX, ARHGEF6, GABRP, CREB3L1, IL7R, MAF, MUC13, HLA-DPA1,
COL14A1, OAS1, MUC2, IL1R2, CLEC11A, SERPINB4, MYO1B, TBC1D4, DNAJB2, CES3, C1S, RRAD, ZMAT3, NFE2L3, CD53, RARRES1, ECPAS, ELF1, GREM1, GYPC, CLTB, FILIP1L, BRD2, ROBO1, CMPK1,
CYTIP, RASA4, LAMA2, IGF1, CRYBG1, HTR2B, EDNRB, OAS2, IGF2BP3, THBS2, OASL, TCF7, GPR183, BPHL, LEFTY1, SERPINF1, SERINC5, RGS5, PIK3IP1, FXYD3, ITK, SATB2, EIF2S3, GOLM1, REG1A,
CPQ, ADO, CLDN8, ARHGAP15, F5, MFSD1, RASSF2, SERPINA3, TESC, SMC1A, TADA2A, MVP, IFIT3, HPGD, TMEM176A, ATP6V0D1, AEBP1, MAN1C1, CES1, NLRP2, KLF4, ACSL1, GIMAP5, PBLD, DEFB4A,
LAMC2, CCL5, GPA33, HSPA2, C3, C1orf115, NID1, F2RL1, HMGA1, NEDD9, MARCHF3, EIF5B, CCL20, CD209, RBMS1, MAGEA1, FGA, HGD, PABPC4, STK10, TAOK3, OAS3, GMDS, FRAT2, LGALS3BP,
CAMK2N1, AIM2, THBS4, ARHGEF40, SEC62, CLCA1, PLPP1, RTCA, EEF1A2, PARP4, SERPINA5, UGT2B4, CRABP1, DHRS3, WWP1, EPS8L3, RUNX3, PCDH9, ETNK1, KRT20, RNASET2, KARS1, WNT4, PLA1A

Gene list: APOBEC3A
apolipoprotein B mRNA editing enzyme, catalytic polypeptide-like 3A. This gene is a member of the cytidine deaminase gene family. It is one of seven related genes or pseudogenes found in a cluster, thought to result from gene duplication, on chromosome 22. Members of the cluster encode proteins that are structurally and functionally related to the C to U RNA-editing cytidine deaminase APOBEC1. The protein encoded by this gene lacks the zinc binding activity of other family members. The protein plays a role in immunity, by restricting transmission of foreign DNA such as viruses. One mechanism of foreign DNA restriction is deamination of foreign double-stranded DNA cytidines to uridines, which leads to DNA degradation. However, other mechanisms are also thought to be involved, as anti-viral effect is not dependent on deaminase activity. Two transcript variants encoding different isoforms have been found for this gene. [provided by RefSeq, Jul 2012] (NCBI Entrez Gene Database, 200315)
Link: https://ncbi.nlm.nih.gov/gene/200315
